Organism: Homo sapiens
Source: Enrichr library RNAseq Automatic GEO Signatures Human
Set type: genes differentially expressed between conditions of a GEO RNA-seq study

Up-regulated or higher (250):
ABCB6, AC008810.1, AC234582.1, AC234582.2, ADAM19, ADGRL2, AGER, AHR, AKAP12, AL135745.1, ALCAM, ALG10B, APOLD1, APPL1, AQP3, ARHGAP33, ATF5, BAHCC1, BCAM, BCAT1, BCL3, BDKRB1, BLOC1S5-TXNDC5, BST2, C14orf93,
C17orf75, C1orf54, C5, CAMSAP1, CARD16, CARMIL1, CC2D2A, CCDC150, CCDC88A, CD200, CD320, CD9, CDC25B, CDKN1B, CENPP, CENPS-CORT, CIDEB, CNKSR3, CNOT10, CNTLN, COX20, CPS1, CPT1C, CREB3L1, CSPG4,
CTC-360G5.8, DECR1, DGLUCY, DLG3, DLX1, DLX2, DNALI1, DPY19L2P1, DPYSL2, DTX3, EFNB3, EIF3CL, EMP2, EPOR, ERAP1, ETAA1, ETS2, EXOC6, F2R, FABP5, FAM107B, FANCE, FBN2, FHDC1, FOXF2,
FOXJ2, FRZB, FSD1, G6PD, GABBR1, GCAT, GLI2, GLIS3, GMDS, GNB3, GOLGA8A, GPHN, GSTM4, GSTT2, GTPBP3, HECW2, HHEX, HIC2, IL17RC, INHBE, JRK, KAZALD1, KCND1, KCNJ5, KCTD16,
KHDC1, KHK, KIAA1143, L3HYPDH, LIG3, LIMD1, LIN7A, LOXL3, LPAR1, LPCAT4, LRIG3, LRP5L, LRRC49, LRRC8D, LXN, MAMSTR, MAP3K14, MAP3K5, MARCHF9, MC1R, MEIS3, MEST, METAP2, METTL17, MIDEAS,
MMP16, MOV10, MPP1, MT1L, MTARC2, MTCP1, MUC1, NACAD, NBN, NFIB, NID2, NLGN1, NQO1, NRGN, NTM, NUMBL, OLFML1, OSBPL7, OSBPL9, OXCT1, P3H2, PAGR1, PAPLN, PAQR8, PAX3,
PCDHGB6, PCNX2, PCYOX1L, PDE5A, PDGFRA, PELI2, PGD, PHACTR4, PHKA1, PI4KAP1, PLCB1, PLEKHA2, PLP1, PLXNA2, PNMA2, PNN, PRKAR2B, PRKCA, PRRT2, PRSS35, PRTFDC1, PSIP1, PSORS1C1, PTEN, PTMS,
PTN, RALY, RFFL, RGS17, RGS4, RP11-123K3.4, RP11-231C18.3, RP11-404P21.8, RP11-722G7.1, RPAIN, RRP7BP, RUNX3, SCN9A, SERPINB6, SGF29, SH3BP1, SHROOM3, SIPA1L1, SIRT3, SIX1, SIX4, SLC12A2, SLC12A8, SLC19A1, SLC25A29,
SLC26A10P, SMAD3, SNAPC2, SNTB1, SORBS3, SPATS2L, SPIN4, SPSB1, SPTLC3, SPTSSA, SSX2IP, STK26, SULT1A3, SV2A, SYNE2, SYNPO, TBPL1, TBXA2R, TCEAL7, TCF7L1, TDRP, TET1, TFPI2, THBS3, TJP1,
TJP2, TMEM121, TMEM130, TOM1L1, TOX, TRIB1, TRIM45, TRIOBP, TRO, TSPAN5, TXLNB, WDR36, WLS, WNK4, ZBED8, ZBTB18, ZCCHC8, ZFP62, ZFPM2, ZNF300, ZNF462, ZNF580, ZNF594, ZNF804A, ZNF891

Down-regulated or lower (250):
OSBPL3, ADGRD1, PLEKHO2, FBXW7, RPS27L, ESYT3, PARP3, NDUFAF8, IL13RA2, SERPINE2, MOXD1, ZIC1, DAPK2, IER5, RAB11FIP2, PBX3, ABCA5, AGTRAP, CRACR2A, FNBP1L, USH2A, CCN5, ENPP5, RP11-290H9.2, ITGB5,
WDR37, ABAT, LRRK1, LRRC2, SLC35F2, RIDA, LRATD2, FOXO1, SELENOH, RFLNA, CCDC170, NKIRAS1, PARVB, MALT1, BMP2K, AC125232.1, CCN1, TCAF1, ARL2BP, ZIC4, DRAM1, SLC25A20, IKBIP, FAT1, PAQR3,
CSF1, DMKN, FRMD8, AF111168.1, PI4K2A, CCND1, DSE, PIK3CD, TIMM8AP1, STEAP1, GALNT5, SLC25A30, LRP12, GABBR2, DOCK2, TICAM1, HSD3B7, TSHZ2, SWAP70, RGPD2, TMEM255B, ACOX1, RNF149, ELFN1, KCNA3,
FTO, NRN1, CLEC2B, ABCB4, H2AJ, GDPD5, ASCC3, BAX, TWIST2, PKD1L2, MCTP2, PLPP1, HOXA9, RAPGEF6, TIGAR, APLP2, LOXL4, PREX2, IFI6, TGFBR1, CCDC93, NRBF2, ALS2CL, ZFYVE28, SGK3,
OAF, LRP4, BEND7, SEMA3D, ARFGEF3, SLC66A2, CTAGE8, CGNL1, AC007325.4, TNFRSF12A, LMCD1, MPC2, FGF9, MARCHF2, TMEM11, NEDD9, CIMAP3, ZFP91, CDH10, PROCR, TNFSF9, MMP12, PMEPA1, CCNDBP1, MACF1,
GLRB, TSPAN13, ADARB1, UXS1, RUNX1, KCTD4, PHPT1, AKAP19, CMTM4, METRNL, QPCT, CLTB, HOXA11, CLDN12, AFF1, LATS2, IRX5, FMN1, RP11-574F21.3, STMN2, CMB9-22P13.1, SYPL2, PAM, ORAI2, NINJ2,
MLXIP, STEAP1B, LUM, VDR, DOCK9, BBS7, NCALD, TMEM154, RRAS2, DENND2D, PRDM2, SIRPA, CTSK, CASP10, TAF13, MFSD2A, MSRB2, LIMCH1, DUSP4, PWWP2B, TNFRSF10C, NRP2, RIPK3, TMEM47, NATD1,
COMMD8, H4C15, HSBP1L1, INPP4B, NBEA, SGCD, AMPD3, FAP, CDS1, EEA1, ODAD2, TNC, GJA1, KLF16, MMP3, PDGFC, B4GALT6, BAG2, FAM3C, CYTH1, RP5-1187M17.10, TRIP6, KIF7, TSSC2, ITGB2,
OR7E12P, MACROD2, DNAAF11, HOXA10, PDE4B, TAX1BP3, WEE1, CLEC12A, COL13A1, FIGN, CCNE1, TIMP3, PLXNC1, RIPOR2, FAM180A, DUSP14, NNMT, C8orf34, CAPG, SIGLEC15, LPXN, GAS6, BLOC1S2, SCN1A, SGCG,
STEAP2, FERMT3, RHBDF2, HECW1, GNPTAB, KCNJ6, CTSB, JHY, DPP4, ADM, TOM1, ZNF536, UQCR11, PRICKLE2, MMP8, TSC22D1, TRIAP1, COQ10B, UFM1, ABTB2, NPNT, UBL3, IRAK1, MYO1D, DPH3

Gene list: Stroma Suppresses Mechanosensitive Jmjd1A-Mediated GSE83314 1
Study: GSE83314
